Silenced gene: ZNF541
Species: Homo sapiens
Database: CM4AI KOLF21J CRISPRi Gene Perturbation Atlas, Harmonizome

Up-regulated genes (226):
ESPNL, BECN1, PAPOLB, H1-8, CST11, ZNF503, C11orf87, TRMT10A, PTPN1, PSD2, TPPP, CYP4A22, GPR12, HAMP, NPR3, EDN3, SLITRK3, MAB21L4, FYB1, CD1C, AQP7, POLR2A, HBG1, TNFRSF17, JUN,
ZNF728, LRIF1, SOCS6, ITGB7, HADHA, SAMD7, NTRK2, PRR15L, PAX7, ALLC, RFX6, SLC9C2, PARS2, CLCNKA, CHRNB3, E2F6, PRR35, NUP188, NR3C1, WBP1L, MORC1, ABCA10, PCDHAC2, SNAI3, IL12A,
TMEM132E, SLC19A2, EXOC3L4, THBD, HTRA4, TNNI1, GATA3, TUBA3E, BLTP1, AGR3, ARMS2, SPATA4, TMEM231, AKNAD1, PRCP, TWIST1, RETNLB, GALNTL5, EYS, SMPD3, HTR3C, MON2, SYCP2, NHERF4, TPTE,
PAX6, FGG, IL17REL, MPP4, PRSS54, LRRN4, HMGCS2, PRR29, RFX1, KCNA5, WFDC13, RNF225, PLA2G5, CEBPG, RHOBTB2, AMMECR1, LAX1, SMYD1, UGT1A8, SULT1C3, S100A7, ABCB1, HSPB9, SPRR2D, PCDHA3,
PCDHA7, DSPP, KCNQ2, ITGAM, TMEM238, ELOA2, ING5, EPX, ARR3, OR51I2, CT55, SLC25A28, CLPP, TRIM31, SERPINB11, UBQLNL, ALAS2, GBP4, TMEM272, SPANXB1, DUXB, STC1, SPDYC, BHMT2, NCAM1,
APOBEC4, SEMA6A, ZNF593OS, SLC9B1, GPRASP3, SLC7A9, PNLIPRP3, PXT1, C1orf105, ASMTL, MYO1A, VN1R1, GPR26, TXLNB, ANGPTL4, AMER2, PRG2, RNASE9, VPS33A, GEN1, MYL10, LINGO2, TRO, PRDM12, KIF4B,
AQP2, NMNAT2, TCAF2, ARL5C, MR1, ARSH, TMPRSS11A, PLA2G12B, KLHL2, CEP104, RNF121, QRFP, CNTN6, CST5, CTRB1, VNN2, KLK7, ARHGEF15, PODN, ADIG, SAA4, NUTM2B, DNAAF1, ITGA9, KIF19,
GPR35, TXNDC8, TRPM5, AKAIN1, CFAP157, CCNA1, LAIR1, TNNI2, FGD3, DNAAF6, PCDHGA9, ABCC9, POU4F1, MAGEC3, OR2A7, HPCAL4, GALNT5, ZRSR2, MYO7A, PHKG2, SFXN3, BRCC3, LTB4R2, FAM90A26, ADIRF,
PDE6A, CD68, CALCA, OTC, KLF4, ZSCAN31, FGF9, HNF4A, OR2AJ1, PCDHGA12, LMOD3, SLC26A4, VWA3B, MYADML2, LRRK2, CHRNA6, LGSN, LMCD1, SLC6A17, MAGEB6, ACP4, ASB9, MAGEB1, PCDHA2, ZNF705D,
SLC2A7
